Set: JCHAIN
Species: Homo sapiens
Database: Harmonizome dataset LINCS L1000 CMAP CRISPR Knockout Consensus Signatures
Description: joining chain of multimeric IgA and IgM.  (NCBI Entrez Gene Database, 3512)
Link: https://ncbi.nlm.nih.gov/gene/3512
Set type: gene perturbation
Association: gene-gene associations by differential expression of gene A following perturbation of gene B
Measurement: gene expression by L1000 assay

Increased expression (250):
CD40 JCHAIN SRGN LSM5 ARNT2 DEGS1 NVL HS2ST1 GLOD4 RAPSN AKR7A2 WDR7 PRKACB NIPSNAP2 NBL1 CCNB2 CXCL9 SLC37A4 DMBT1 DCXR RPS4Y1 PPP3CA PXMP2 AKR7A3 TMEM106B
TMEM158 CCL13 PPA2 EPHB2 RPS5 RNF167 CNN3 TMSB15A IKZF1 SLC6A8 OLFM4 LYZ CHKB FBXO28 RAB38 UGT2B17 MIOS DNMT3A PMP22 NDUFA5 CCL5 RACGAP1 MRPL12 PRAME TGFB1
KLRB1 SH3BGRL MCM6 TIA1 NMU TMEM106C KCNN2 CBX3 SKIC8 COPS4 MMP9 PRDX2 MMP12 CHN1 CPB1 POLE2 CXCL11 SEC23B GSTT1 ZDHHC4 NXN TMEM45A TMEM14B TM7SF2 ATP6V1D
ST13 EIF1AY LTF PLA2G4A EPHX2 KIF20A INSIG1 SMARCA4 CENPM CCL4 CD320 BSG GZMA TRMT5 DUSP2 STMN1 PFKL LBR OSBPL8 ACTL6A SEC23A ABCC4 TLE1 PDLIM4 IDO1
C4BPA SUB1 CA11 SRP9 BNIP3 DLGAP5 MAD2L1 DDAH1 BCHE OGFOD3 CCL19 NRGN MICU2 ALOX5 TMX1 KDM5D ARFGAP3 SUZ12 ADAMDEC1 GNA11 ZMIZ1 CFTR HSPA13 SLC3A1 SLC33A1
PDE2A PRG2 RNASE6 VCAM1 SFTPB CD209 EIF3L AKR1B1 SLC39A8 UGT2B15 THAP7 PMEL MCOLN1 SREBF2 GREM1 SNRNP40 PPP2R5C PCGF2 G3BP2 SAMM50 DCK CCNA2 KYAT3 PPP2R3C EPPK1
BMI1 PRKCB CRYM LDOC1 SFTPA2 ACP3 ELOVL6 FAM13A RSBN1 GZMK SERPINI1 RPA3 SOCS1 HIBCH DGS2 SACM1L METTL17 TMEM165 LRFN4 TTLL12 ORC1 FAAP100 KAT2B GGCT ADARB1
IL2RB DGKZ PSMD3 SPTSSA REG1B FOLH1B REG1A SREBF1 CACNA1A FKBP4 UBE2E3 NSMF ABCE1 XCL1 EFNA4 GAPDH KLK3 FBXO3 ITGB3BP RCN2 RBX1 ATP2A3 STXBP2 APOBEC3B HOXB13
REG3A UBE2C LAPTM4B FADS1 RANBP1 AGPAT5 TSNAX P4HB CHSY1 GNG10 SELENBP1 PLCB3 CRNKL1 CDK13 NUSAP1 NUP54 POLD2 NSL1 CD200 PMF1 MIA3 KIF18B SRD5A1 ATXN10 RRM1
TARDBP GCAT RBM3 INPP5A CDK1 SDC3 C5orf22 ADSL CPOX RNF144A S100A12 NUMA1 ERI2 SNU13 LSM2 PPP1R2 NEK2 BTBD2 KDELR2 RTN1 EZH2 PRKDC MAOA RALGAPA1 MED22

Decreased expression (250):
DHRS2, AKR1C2, MX1, IFI44L, SSBP2, IFI27, GPRC5A, IFIT1, S100P, AKR1C1, ISG15, HSPA1A, S100A10, ATF3, CRYAB, RAB11FIP1, ABLIM1, AKR1C3, AREG, DKK1, TENT5A, NEBL, PEG3, F3, GNAI1,
ASS1, HSPB8, PERP, TRIM22, TSPAN8, HTRA1, FLRT3, POLR2D, RBMS1, AZGP1, UCHL1, MFAP5, SLC2A10, OLFML2A, ID4, SERPINA5, THBS4, OAS2, FAM107A, IFI6, ANXA1, AKAP12, ANGPT1, TM4SF1, AUTS2,
SPATS2L, MYOF, BMP7, IER5, OAS1, OAS3, KRT23, KLF6, ZMAT3, ACTA2, GSTP1, SCGB2A2, PTK2, FABP7, FBLN5, FHL1, PPARG, LHFPL6, HSPA2, GNAS, PITX3, SQSTM1, IFI44, SRPX2, NRCAM,
LGALS3BP, KLF4, FN1, SLC35G2, AMOTL2, AOC1, TRIP6, FABP5, CSRP2, RND3, SLC38A1, CHAC1, STC2, RHOBTB3, BEX1, PHLDA1, FABP4, PLAAT3, CTSD, TNFAIP3, CLU, BMP2, IFIT3, IGFBP5, BAALC,
ABCA8, PCOLCE2, THBS2, ISG20, ADAMTS5, C3, PMAIP1, SNX7, PELI1, RRAGD, GLDC, RFTN1, PDZK1, CLTB, CLIC5, PLIN2, RCAN1, NPIPB3, ARPC1B, ASPA, ADH1B, TRIM29, PLSCR1, PLS3, FOLR1,
EMP1, CES1, BAX, CX3CR1, GPM6B, EIF6, BAMBI, DDX21, PPP1R15A, KANK1, GAP43, NPY1R, CCND3, ARHGEF6, KCNJ16, SLC14A1, EMP2, VPREB1, VCL, EFHD1, RNF128, RAP2A, SLPI, CYB5A, SPINK2,
LAMA2, JAK1, FDX1, LMCD1, ASCL1, GPX3, RSAD2, ELOVL2, IRF9, MVP, POPDC3, KLK10, ZFAND5, ECM2, PLK2, NEAT1, ZNF91, PTHLH, SLC2A1, LEPROT, DOK5, CALB1, FIS1, PRNP, FYN,
CXCL12, JAM3, MAP1LC3B, MIR22HG, HMOX1, KRT19, SRPX, PTN, LAMB1, BEX4, ADGRG2, SOX4, TPM4, PALLD, IL6ST, PPA1, UBE2L6, CEMIP, RHBDF1, SAT1, ANXA2P2, MGLL, SGCE, TMEM176B, SYNE3,
RBPMS, ADD3, FMO2, PTK2B, TFPI2, RABAC1, ANK2, SAMD4A, CDKN1A, CARMIL1, HSP90AA1, MYBPC1, KLF5, SPINK1, NRN1, MMP1, WIPI1, PELI2, SPRR3, OPHN1, OLFML3, COL14A1, ANXA2, TMEM243, IL6R,
TPBG, STOM, TSPAN1, OXTR, BHLHE41, TNFRSF10B, IL13RA2, LIPG, SLN, AKIRIN1, SAMD9, HMGCS2, PFKFB3, NRIP3, ABAT, ATXN3, DAAM1, TACSTD2, NPM1, LYPLA1, MEOX2, MKNK2, GABRP, AK1, SLC2A3
